Organism: Homo sapiens
Source: Enrichr library LINCS L1000 Chem Pert Consensus Sigs
Set type: genes differentially expressed after treatment with a drug or compound
Resource: https://maayanlab.cloud/sigcom-lincs/#/Download

Up-regulated or higher (246):
TECR, PPP1R3C, CA12, MT1X, SERPINA3, STX8, P2RX5, IGFBP4, CFD, TOMM34, CXCL1, LPCAT1, KRT7, SSR2, SCGB2A2, ATP5IF1, ERBB4, NBPF10, GPRC5A, TPRKB, SEC24C, TOB1, TCF7L1, TSPAN4, PTPRN2,
CCL8, TPD52, MGP, EGR1, RUVBL1, ENTPD1, DHRS9, REG1B, MT1HL1, SPTAN1, RUVBL2, CEACAM7, SPARCL1, NEDD4L, FABP4, PRKCD, EDN3, ADO, TBC1D1, XBP1, GOLM1, GGCT, PDZD8, VAMP8, VTCN1,
TKTL1, RNASE1, PEG10, GOLT1B, CAMK2N1, HLA-DPB1, XPO7, CD74, OLFM4, AKR1B1, AZU1, ERLIN2, POP5, TM4SF1, UBAP2, MT1G, SIX2, NDUFAF3, MT1H, PHF20, MXRA5, SUV39H1, RAI14, ABCA1, NR3C2,
CREM, ISOC1, PHACTR4, LGALS1, IKBKE, CD209, NR2F1, CXCL12, RFNG, CUTC, ZKSCAN1, IL17RB, ATP9B, PER2, COL14A1, PDE1A, CCL13, SMCO4, RBKS, DEFA5, TCN1, PRDX2, FBLN1, CADM1, EFHD1,
SDC4, TP53I3, VWF, ZNF423, TDP1, DSG2, UBE2E3, MAN1C1, IGFBP1, YME1L1, CAPZB, ARHGEF6, SDC2, AKR7A2, APOLD1, BTG2, LIPG, CDC42, TFF3, MZT2A, REG1A, ZIC1, HMG20B, LSM7, ARMCX2,
SCUBE2, CXCL5, CLCA4, ACTG2, GALNT1, CRABP1, UCP2, TSPYL5, EDF1, CYBA, TPO, NID2, IGF1, PHLDA1, CXCL6, TBC1D8, ASAP2, IGFBP5, PRKX, RBM47, ARHGEF3, ERO1A, PDE2A, PLAAT1, CTSZ,
LSM5, CYP4B1, SCGB1D2, SOX9, LIMCH1, JAG1, MALL, RRBP1, TXNDC9, MYH11, PDCD4, ASCL1, ENOPH1, ING2, RNF167, MRPS16, IGLL1, SFRP1, PPP3CB, EREG, MAB21L2, TGFA, SRGN, A2M, COA3,
DUOX2, G3BP2, HIF1A, ACP6, TRAPPC6A, CLEC2B, PNMA8A, SIX1, MYB, CCP110, LAMTOR2, EXOSC4, CXCL8, TMPRSS3, GABRP, COPS7A, CTSH, OSBPL1A, NBL1, CEACAM1, EIF5B, ARHGDIB, SFRP4, FABP5, EFEMP1,
PMEPA1, NFASC, TRPS1, AREG, COL3A1, FKBP10, GPX3, ACTA2, STC1, LRIG1, COL4A5, BIK, NCAN, MT1E, MRPL20, FAM110B, TOP2B, NDN, SOBP, CRYBG1, BHLHE41, EVI2A, HNMT, FST, PALLD,
EPHX1, FAM107A, FBN1, CDCP1, WDR7, ECHS1, MRPS28, CCN2, THBS1, CAPN6, TGFBR2, APH1A, IGF2BP3, PLAAT4, MT1F, TRIM24, SH3BGRL, EPHB2, TOR1A, CRNN, FOXG1

Down-regulated or lower (245):
PDLIM2, U2AF1, UCHL1, SERPINB2, CTPS1, MAGEA12, IFI27, PRKD1, OAT, ME1, NFKB2, G3BP1, AQP3, GAB2, KDM6B, ELOVL4, CYP2C8, HBD, HP, RGS4, GCH1, MAP7, CD99, MMP9, GREM2,
NAMPT, ASNS, MED15, SERPINF1, DNAJA1, MAPRE1, GATA3, CXCL13, TIMP1, HMGA1, TYMS, HSPB7, IRF8, GNG12, NPL, SEMA5A, C1RL, PARVA, HSPB8, CEBPA, P3H2, SERPINH1, CLIC4, SLC38A2, RAP1GAP2,
GTPBP8, PSAT1, CA2, GPNMB, CDR2L, CD200, CHN1, ZMYM2, ACAT2, P2RY14, PAM, PPP2R5E, NUSAP1, VCAM1, HACD1, DSC3, TDO2, TFEC, SERPINE2, ZFPM2, SCG2, BAG3, FPGS, SLC7A5, FSD1,
CHRNA3, SMAD1, KDM5D, PTS, EXPH5, OXTR, RANBP9, PSIP1, GADD45A, UBE2S, GATM, FZD6, DLC1, RNF130, IRF7, CYB5A, MME, DSC1, UGT2B28, AGT, USP18, SCML1, SLC7A1, CBS, PSG5,
BLVRB, ATF3, COL6A1, UBE2C, BPHL, FAXDC2, SNCA, NME4, PERP, AKT1, ODC1, VAT1, NCK1, PRKACB, BCHE, AZGP1, EDN1, APOA1, HSPA2, EIF1AY, EML3, RBM7, FLG, MICAL3, SHC1,
GSTP1, ADGRG2, DHCR7, NQO1, GRIA2, HSPH1, ETS2, CCL19, HBB, VSNL1, PPP1R15A, CSTA, NID1, THBS2, ARG1, TARBP1, MTA1, EXT1, FADS2, CLDN10, ZYX, SMARCD2, TPM4, TNFRSF11B, REXO2,
NUP85, FILIP1L, RUBCNL, HOXB2, RPS4Y1, TMOD1, DST, QPCT, SYBU, TGFBI, CHORDC1, NSG1, DNAJA3, PTPRZ1, TWSG1, ENPP2, HSPA8, TNFSF4, CEMIP, ANXA1, REEP1, SNX7, IMPA2, PXMP2, TPD52L1,
JMJD6, AUTS2, FLOT1, RABGGTB, MKNK1, PRUNE2, CD81, SLC1A5, IFRD2, NNMT, SGK1, FBLN2, TNIK, TLR2, COBLL1, CORO1C, ALDH5A1, KCNE4, HMOX1, IFITM3, STX3, PFKP, SERPINA1, HPGD, LPAR6,
MAGOH, LAT2, CCL21, PCK1, HOXC6, DLX2, LSS, FASN, TSPAN7, TLE4, SPRR1B, PHOX2B, RNH1, BCAT1, IFITM1, PIEZO1, TBX2, KLF2, ATP6V1B2, HSPA6, DDX3Y, MOXD1, KRT16, MAB21L1, PGGHG,
TCP1, S100A8, KRT6A, CRKL, CDK1, WBP2, RAB32, SIAH2, IL6R, AHSG, IL2RG, FDPS, NPDC1, CITED2, S100A7, SLC25A6, CALML5, HAMP, PPM1A, MAP3K7CL

Gene list: 6-Nitrodopamine
